# Genes Up-Regulated In The Astrocytes Of zQ175 KI Mice Vs WT At 12 Month Old GSE124846

Organism: Mus musculus
Source: Enrichr library HDSigDB Mouse 2021
Set type: gene signatures collected for Huntington's disease research
Resource: https://www.hdinhd.org/

Genes (652):
Cd96, Poglut3, Dpyd, H2ac22, Slc24a5, Tspan3, Nkd1, H2bc15, Rbm11, Tspan15, Mroh1, Gimap6, Pdcd4, Selenoo, H3c14, Copa, Mr1, Kdelr2, Npat, Mblac2, Tyw5, Sec61a2, Klhl4, Reep5, Klhl5,
Lhfpl2, Plekhh2, Skap1, Lcp1, Pcdh9, Dner, Gtf3c6, Gpld1, Fat1, Zeb2, Tjp2, Smoc1, Gng4, Anln, Acbd5, Tmc3, Osbpl5, Gjc2, Mpdz, Srgn, Rad54b, Glb1l, Nfe2l3, Cdc7, Mindy3,
Sox8, Morf4l2, Dusp15, Rdx, Rif1, Epb41l2, Npr2, Tmtc2, Exph5, Paqr4, Slc25a18, Scarb2, Nadk2, Tanc1, Vat1, Slc45a3, Gtf2a1, Slc4a2, Tmc6, Sell, Tst, Wscd1, Ldlrad3, Abcg2, Tagln3,
Crb2, Il1b, Garem2, Ncoa4, Luzp2, Tbx18, Spag9, Abca2, Syp, Sphkap, Ddah2, Pde1a, Itgb1, Cd3d, Amn1, Nid1, Sh3bp5, Ncapg, Il18r1, Smpdl3a, Tal1, Tceal9, Cd28, Septin8, Cdk18,
Cdca2, Jaml, Washc5, Acaa2, Pon2, Ly6d, Havcr2, Spink8, Scel, Fez2, Atl3, Timp3, Marcksl1, Cpne1, Galnt10, Hadha, Fzd10, Msi2, Prkd3, Fkbp14, Cpox, Myzap, Chaf1a, Alkbh8, Spg7,
Fstl5, Vill, Bcar1, Tmem45a, Kif16b, Itgb8, Tril, Gm2a, Pign, Pcdhb18, Prob1, Asf1a, Hsdl2, Kdm1b, Fgfr2, Rbm25, Smagp, Fermt3, Acer3, Pgm5, Bmi1, Acot7, Arsb, Plekhg3, Fbxo8,
Qtman, Creb3l2, Rnf43, Xrcc3, Gtpbp8, Lmx1b, Col9a3, Art3, F13a1, Tasl, Ildr2, Psat1, Tmem209, Evi2a, Srebf1, Slc13a3, Rgs1, Pomt1, N4bp2, Afap1, Dock5, Ncam1, Wdfy4, Samd8, Gjb1,
Pcyt1b, Septin4, Rgl2, Htr2c, Mindy2, Prr5l, Ltbp4, Tln1, Plagl1, Spata1, Depp1, Abcb8, Hacl2, Lgmn, Sgpl1, Tcfl5, Chpt1, Klhl24, Pla2g5, Caskin2, Fan1, Tspan14, Atp7a, Cd3g, Prrg1,
Zdhhc20, Cep120, Pcsk6, Slc11a1, Gca, Lrrc25, Mob3b, Phldb1, Acaca, Mapre1, Limd1, P2ry12, Inhbb, Ptpra, Chst8, Arhgef6, Robo4, Socs4, Papss1, Cd5, Aqp4, Fkbp11, Ipcef1, Tmem278, Capn3,
Ubr5, Sestd1, Zfp30, Bin2, Ncaph, Cadm1, Bckdha, Clasp2, Comtd1, Strip1, Mitf, Ash2l, Gimap4, Galnt16, Lst1, Adgrg1, Gnai2, Jam2, Snx13, Cast, Ctsl, Ppp1r21, Tmem163, Tnnt2, Pcdh10,
Ctxn2, Dipk2a, Bhlhe22, Tnni1, Pcdh20, Gpr101, Mlc1, Miat, Skap2, Hcn2, Trhr, Slc12a2, Pcbp4, Kpna2, Ipo8, Septin9, Slc35a5, Mboat1, Phf20, Pcdhb3, Adamts4, Marchf1, Sumf1, Lpcat2, Onecut2,
Npc1, Eid1, Taf2, Kcnj16, Nkg7, Aurkb, Marchf8, Ptprc, Pcm1, Lrrcc1, Col9a2, Itga6, Txndc16, Arid5b, Hoxc5, Elk3, Rab28, Stxbp6, Gprasp2, Cnih3, Tnfrsf13c, Nek7, Lig1, Onecut1, Scg5,
Plk4, Cyth4, Scube1, Rnase6, Ppl, Bcas1, Zfc3h1, Ttn, Neurl3, Mri1, C1qc, Fgd2, Cd69, Lrrn1, Necap2, Psd2, Shox2, Trim36, Ppp1r18, Ttyh2, Tgfbr1, Slitrk6, Ndc1, Lpin2, Snx4,
Ctnna3, Enpp6, Bnip2, Ptprg, Pcdh15, Pbxip1, Lamp1, Armh4, Coro1c, Unc13b, Abca7, Klrc1, Maged2, Nacad, Hlx, Ppp2r3a, Fmo1, Laptm5, Pkd2, Nagk, Ugp2, Sorbs3, Cage1, Appbp2, Vwa5b2,
Ormdl1, Slc19a3, Nfya, Kif1a, Scamp2, Stmn2, Bche, Tonsl, Tm9sf3, Epb41l4b, Efcab14, Cdkn1b, Nrbp2, Lurap1, Spg11, Rlbp1, Bpgm, Plin3, Pter, Ripk3, Slc16a3, Timp2, Ccar1, Neurod2, Myo1c,
Dync1i2, Gabrg1, Flnb, Fabp7, Brinp3, Cxcl13, Vangl2, Itgax, Ctss, Ahi1, Lpar1, Pfn4, Tmem165, Maoa, Kif11, Faf1, Arhgap9, Card19, Cbx4, Spns2, Glipr1, Lrrc8d, Pex1, Cdr2l, Eya4,
Reep3, St18, Dennd5a, Pcp2, Fryl, Tmprss5, Cnksr3, Thbs2, Pmm2, Baz2b, Prkcq, Myo1f, Fuca1, Emilin2, Insyn2b, Dsp, Col3a1, Plekhb1, Tlcd4, Shroom1, Pls1, Mif4gd, Sytl2, Rnf130, Cdkn1c,
Bmp4, Edem2, Il6st, Dip2a, Col11a1, Suclg2, Acy3, Faah, Stmn1, Tmem144, Spib, Ndst3, Mboat2, Cyp27a1, Ccr2, Neu1, Lat, Plxnb3, Chdh, Xcr1, Gdap1l1, Cep97, Itgam, Cpq, Klrk1,
Pik3c2a, Rftn1, Tbc1d12, Cux2, Arhgap30, C1qa, Cntn2, Abhd1, Rhpn2, Sord, Enpp1, Nts, Tmem176b, Igsf3, Dock11, Cd22, Ccdc91, Greb1l, Zc3h12d, Rftn2, Thsd1, Dock1, Plxdc2, Cbx8, Pts,
Cd34, Rmrp, Lancl2, Ptpdc1, Stard13, Rabgap1, Hip1r, Man1b1, Tlr7, Abcc3, P2ry10, Atp6v0a2, Ptp4a1, Dis3, Brca1, Pcdh11x, Eomes, Hsd17b4, Serinc5, Fes, Neo1, Usp53, Tmem117, Fgd4, Was,
Nrn1, Rcor3, Sema4d, Pcdh19, Slc35b2, Magi1, Rnf20, En2, Pld1, Fam181a, Klhdc8b, Ccl4, Isl1, Pde6b, Ide, Gpr132, Cyp39a1, Ccdc141, Bub3, Cnnm3, Dennd4c, Myo6, Cldn14, Cd48, Pkp3,
Ccp110, Fam98a, Efr3a, Edil3, Higd1b, Itih5, Drc1, A4galt, Arsa, Chrac1, Sox11, Ptpn3, Bmp7, Snrnp48, Megf10, Gcnt7, Adgra3, Atp10b, Sfmbt2, Paqr7, Ptgs1, S100b, Fkbp1b, Man2b1, Pla2g4a,
Wnt5a, Capns1, Bscl2, Naglu, Ltk, Trpm7, Gdi1, Baiap3, Arhgap23, Ptafr, Sephs1, Treml2, Cdh18, Agmo, Stard8, Mkrn2, Hook3, Eps15, Dcx, Aif1l, Ctps2, Mycl, Hdac1, Nhlrc2, Traf1,
Asah2, Vps35l, Snx7, Cd19, Bmpr1b, Pogk, P4ha3, Apba2, Trbc1, Hcst, Anapc5, Fuca2, Dock9, Gng11, Lrrn3, Gpr161, Caprin2, Rpph1, Letm2, Mtss1, Hoxc4, Pcdhga2, Gna12, Accs, Sirt2,
Wt1, Tgfb2, Tdrd6, Gnptg, Sema5a, Upk1b, Cdkl1, Itga4, Polr2a, Ifngr2, Ednrb, Gucy2f, Dock2, Pcnp, Renbp, Hadh, Kndc1, Trim17, Otud7b, Kat2b, Bfsp2, Rasal3, Tmem125, Lama2, Milr1,
Slc39a12, Tm7sf3, Atp11a, Slamf6, L3hypdh, Fgf1, Cxcr3, Olig1, Mta3, Ephb2, Ptn, Scg3, Lypd6b, Sccpdh, Gapvd1, Map4k4, Rab31, Topbp1, Ctsk, Arrdc1, Slc35a3, Prps2, Slit2, Wdr6, Tfeb,
Sla, Gng3

Study: GSE124846
